BRD-K98465548
Homo sapiens, Harmonizome dataset LINCS L1000 CMAP Chemical Perturbation Consensus Signatures

Set type: small molecule perturbation
Association: gene-small molecule associations by differential expression of gene following small molecule perturbation
Measurement: gene expression by L1000 assay

Increased expression (221):
MEX3C, NAALAD2, RAB33B, FER, GAS2, DCHS1, PSORS1C2, FETUB, A1CF, OTC, MINDY3, PTPN21, GFOD1, IL36RN, TRIM37, CHD1, TES, GATA6, MTERF3, SKA1, PRKAA1, AASS, CRYBG3, SAP30L, TNNT2,
MCC, ALLC, HCFC2, CEP85, AADAC, FABP1, NPR3, CLDN1, SEPTIN10, PPIP5K2, STK3, FLRT2, GIPC2, CHODL, RAD17, IBA57, CSF3, IL36G, APOA1, BTNL3, TSHZ2, MOAP1, CALY, NR5A2, FBXW2,
PROC, FKTN, ABCG5, LCE2B, ATP10B, PTPN11, PRKACA, DHX15, USP32, FRMPD1, MTRR, TTR, RAPGEF5, ZBTB7C, RCBTB2, ELOVL4, ABCA8, UBE2N, SRY, MEP1A, CDYL, AFG2B, USP6NL, EML1, SULT2A1,
TAF11, ISCU, CPN2, MAFK, ASCC3, SOWAHC, INSL3, FGF22, CCDC69, MBL1P, PAWR, FGL1, TSLIG3A, CDX2, SMIM7, TNFRSF17, PNPLA3, PRR15L, DDX11, XRCC4, SLC25A32, SLC15A1, RAPGEF4, FGF21, NVL,
SNX24, WWTR1, EDN1, DSC2, PPP2CA, IL18R1, PDZD2, SLC17A4, SKIC3, SOX5, SLC25A46, CHML, SCN7A, CUL3, UGT2B4, UGT2A3, GLP2R, LY6G6C, PREP, APOC3, SYT1, MTTP, CDHR2, TBCC, MYL7,
ATP8A1, PRPH, KLF12, MZB1, FST, ISOC1, WDR7, COX7A2L, GID4, CDO1, E2F8, SELE, CDKN2B, F10, ZSCAN2, CLDN16, F2RL1, PIK3C2A, GET3, NID1, ZSCAN5A, NPPA, UFM1, SLC38A4, SAR1A,
TBCCD1, RIOK2, PPEF1, IL6ST, NR1H2, ARMC8, PLXNC1, ANXA5, SNCA, RIC8B, MBNL3, H2AC6, YIPF4, REEP1, SLC17A1, GUCA1A, ARR3, AGXT, CSGALNACT2, GADD45A, TAF1A, LRRC20, TDG, HOXA4, RAB35,
ACTL7A, PCK1, CYP19A1, JTB, APOB, SCNN1D, FZD9, LDB2, TXNDC15, KLK11, CUL2, CALD1, DEFB4A, NOX5, CALHM2, ACKR2, ACYP1, ZC3H14, ACTN3, LRRC2, FBXO24, FARS2, GJD2, KCMF1, PBK,
ANGEL2, CDSN, SIRT5, SERPIND1, ROBO4, MTRF1, FUBP3, CDC14A, SLC25A3, SLAMF7, ITPRID2, CLEC1A, RDH14, ACE2, ATP6V0A2, MYH8, TENM3, ZNF271P, CACNA2D3, PARPBP, EXOSC1

Decreased expression (237):
FKBP4 NIT1 GGA2 RAB27A IKBKB CABIN1 PSMB4 STX4 ZHX3 BCR LPAR2 HIP1R HIPK2 PLP2 CCNO TERF2 ZNF43 SLC16A6 OLIG2 LOC155060 PHKA1 GMIP NFIX DRC4 DGKG
GABRA6 KCNJ16 DGLUCY CIB1 PTPRF PEX11A OMG MIR9-1HG TSPOAP1 PHC1 COMT KMO ANKRD6 NEIL1 ENTREP1 SNF8 LMF1 SNTA1 SCD5 PLCH1 TMEM248 LDHB NRN1 SLC2A11 PPP1R3C
KRT15 GSTT2 GABRB1 HGSNAT SORCS3 KIF13A ZDHHC4 DLG3 ARHGEF17 ITPR1 IL4R RAB36 B4GALT5 BRINP1 HRK ZNF74 LTF ASPH SLITRK2 TIMP4 PRR13 POM121L9P LGALS9 ZNF93 ZNF274
ALOX5 BRWD1 HS3ST1 AP1G2 FGFR1 SLC2A1 ZNF702P GLOD4 SLC20A2 GGT5 ZNF273 MPL RHPN1-AS1 IKBKE SLC22A5 QSOX1 SLC26A10P ACO1 NALF2 OPHN1 ANXA11 DUSP4 LAMA5 PHF8 PWP2
VPS35L CFD GORASP1 PERP MPO ZNF253 PATZ1 ZER1 HMGA1 IFT70A CDK20 IQCK ILF3 PRAME MBTPS2 IFNB1 ATP4A ADAM28 ANXA1 TREML2 VPS9D1 GABBR1 GGTLC1 EXOSC7 FAM66D
PLEKHS1 LRRC37A4P HLA-DRB6 ZNF507 UCHL1 ABCC1 OR7A17 LRP5L CA1 RAB15 FAM184A ZNF107 GALNT7 CCL18 MEGF6 FHIP2B ZNF280A CCS SPECC1L PTPN7 FAT1 MDK ARHGAP24 BCAN HSPB1
RASL10A POMZP3 GPSM3 PDGFC CFAP69 SLC9A8 SLC29A2 VPS33B GRIA2 CPT1A ARHGEF10L CUTC IL23A CHD8 MATCAP2 DNMT1 PLAAT4 PKD1 CSF3R MRNIP TMEM51 FAM149A TRAPPC6A CTSB ZNF282
NCKAP1L MR1 TMEM231 AZU1 GSDMB PLEKHB1 FAM90A1 MYOC CAPG FUT9 DPP3 TNC ACKR4 TCF25 KDM5B IPO13 PDE4B SNRPD3 PKM TRANK1 AP1B1 RFPL3 KMT2A ACVR2B NAXD
MCF2L LOX PDE4A SLC35A2 TSPAN9 TRAPPC9 CCR6 CPD SF3B2 PIK3R5 TCL6 TCIRG1 ACACA PDXDC1 PSMB2 ADCY2 DEAF1 CLEC5A SLC1A6 ZNF195 FHIT SLC37A1 PIR PARP3 RRM1
GPR132 KCTD14 SLC16A10 PLPPR1 TDRD12 SCUBE2 RAD54L2 BAZ1B APBA2 ZNF75D SNORA21 DGS2
